# ZNF589 SIRNA MCF7 HUMAN GSE79586 RNASEQ DOWN

Organism: Homo sapiens
Source: ChEA3 benchmark signatures
Content: genes that go down after a single transcription factor is knocked out, knocked down or overexpressed (GEO study)

Genes (181):
GSKIP, SELENOT, SLC7A2, SEMA4C, RPLP0, AIF1L, MLEC, BPNT2, TUBA1C, NME2, RPL7, BCAS2, KRT8, TAOK1, RPS2, GLO1, CBX5, RPS21, HMMR, USP34, PAICS, RPL13A, PFKL, RPL3, ATP13A3,
RPLP1, BPTF, NUCKS1, FAM168A, RHOBTB3, RAB5B, PPIP5K2, RPL18, EIF4G2, HIPK1, RPS14, RCC2, LAMA5, ATAD2, LLGL2, MTRNR2L12, RPS23, MTCL2, HMGB1, PTMA, TOP2A, SRP9, HSP90AA1, NCOA3, KIF5B,
EIF4H, STMN1, NOTCH3, CLSTN2, MAP4, MT-ND5, HELZ, CALM1, NCAPD2, ACLY, SPTLC2, DDX17, RPL8, EIF4B, CBX1, EIF4EBP2, ZKSCAN1, RPL37A, RPL7A, MT-CYB, HNRNPA1, PABPC1, CKAP5, MT-CO2, SMC4,
RPS11, RXRA, YTHDF1, THOC2, RPS18, CBX6, CHD3, MAVS, PRKACA, MGAT5, MAPK6, RPL11, MYL6, NONO, FAM168B, RPL4, SEPTIN11, TUBA1B, MT-ND6, RPS4X, MKI67, RPS6, CPNE3, BRI3BP, EEIG2,
TBC1D5, ASS1, RRM2, UGCG, TMPO, EEF1G, PRC1, WNT2B, OAT, HSPA5, RPS15A, HSPA1A, SRRM2, STK26, KMT2D, RPS3, GANAB, RPL17, FAM120A, MT-CO3, GAPDH, RPL29, NPNT, MARCKSL1, TRIB2,
ZNF217, RPL6, TUBB3, BCAS3, PTPRF, AHCY, RACK1, PEBP1, HACD3, CTNNA1, YWHAB, LITAF, USP22, RPL12, YBX1, GREB1, RPSA, CBX3, SLC25A6, EEF1A2, DCPH1, RPS7, SEC24C, GATA3, LRRC75A,
HUWE1, RPS17, RPS8, HNRNPH1, EIF3E, RPS10, AHNAK, RPL9P8, PXDN, AARS1, TMEM64, TTC3, TMX1, ARL6IP1, ELK4, PGK1, STC1, KIF20A, TRERF1, MT-ND4, RPS3A, RPL5, MT-CO1, EEF1A1, SETD7,
MYH10, PRR11, TMBIM6, EEF2, MT-ATP6, PRKDC
